Calorie Restriction Age-Dependent Signatures GSE69952 1
Mus musculus, Enrichr library RNAseq Automatic GEO Signatures Mouse

Study: GSE69952
Set type: genes differentially expressed between conditions of a GEO RNA-seq study

Up-regulated or higher (250):
Nos2, Gpatch4, Gm10401, Prrt4, Sepsecs, Dnaaf8, 4930426L09Rik, Arl4d, Pamr1, Nelfe, Zfp641, Col15a1, Slfn5, Gpcpd1, Ccdc87, Gm17709, Gpr146, Dnajc30, Radil, Marchf10, Nhlrc3, Nr1d1, Srpk3, Ankmy2, Acy1,
Nemp2, Prkab1, Pmf1, GM17604, Nek1, Zfp953, Cirbp, Rtel1, Usp18, Enpp1, Gbp11, Polr3e, Sfrp4, Elac2, Sapcd1, Exoc2, Myadml2, Gbp3, Sugp1, Pik3r6, Srarp, Pusl1, Idua, Cyp27a1, Dusp12,
Klf11, Nrm, Hnrnpdl, Slc30a1, Faf1, Meioc, Alkbh3, Tmem175, Hkdc1, Thoc1, Tgm2, Pld6, Accs, Trpm4, Wnt9a, Tspan17, Smim33, Ptprb, Brat1, Ttc38, Ddb2, Gm9776, Neil1, Mcidas, Srsf5,
Erg, Chac1, Capn12, Fubp3, Fkrp, Gm12439, Vstm5, Zfp764l1, Haghl, BC022960, Daglb, 4930512M02Rik, Dynlt1a, Gbp2, Vmn1r90, Zfp869, Ca7, Pycr1, Fhl2, Scara3, Dipk2b, Pstk, Tnik, Afap1l1, Tlr9,
Itgax, Fbxo5, Tek, Mx1, Ndst2, Cc2d1b, Hs3st3a1, Parpbp, R3hcc1, Awat2, Pecam1, Bckdk, Tinf2, Dbp, Sun1, Pomt2, Kif2c, Cav1, Nlrp5-ps, Ccdc17, Ciart, Gm17333, D3Ertd751e, Hoxb1, Adamts16,
Gm42642, Irak3, Cyyr1, 2210408I21Rik, Trub1, Fndc10, Slc52a2, Aspscr1, Angel1, As3mt, Rhou, Gpr153, Robo4, Wdr54, Fus, Acta1, Hdac10, Actr5, Sgk2, Scml2, Zfp783, Hirip3, G6pc3, Cnga4, Hacl2,
Ly6a, Otoa, Sptssb, Acsf3, Pnpla2, Zkscan2, Pim3, Klhdc9, Zfp764, Pkdrej, Gpr180, Mroh3, Msh5, Abtb1, Ankrd24, Gm3973, Def6, Dnajc4, Smyd5, Vmn2r85, Pias3, Ddx60, Grm3, Fabp7, Gja4,
Plscr3, Als2cl, Tcf23, Tmprss5, Spata32, Rad51ap2, Tcerg1, Klf2, Gm16171, Eef2k, Mapk12, Uspl1, Plaat1, Tfrc, P2ry2, Adgrf5, Rsrp1, Cd93, Hspa12b, Pskh1, Pou2af3, Ganc, Hr, Acsm3, Rsrc1,
Casp7, Mrm1, Kptn, Spats1, Fgf23, Col9a1, Pcdhb20, Hipk4, Fbxo17, Gbp4, Pspc1, Sema3g, Samd11, Urb1, Arfgap1, Parp10, Tex11, Asb14, Ly6c1, Gm4962, Haus5, Ankrd44, Slc60a1, Abhd16a, Rhebl1,
Gm14659, Slc23a4, Ung, Acvrl1, Tmem198b, Gm3173, B4galnt4, Gm7838, Shroom1, Prickle4, She, Ino80, Zfp280c, Msto1, Slc22a21, Podxl, Ccdc163, Tmem141, Rccd1, Susd2, Mt2, Dclre1a, Kbtbd12, Cdcp1, Ofd1

Down-regulated or lower (250):
1500011B03Rik, 1700102P08Rik, 1700123O20Rik, 3110001I22RIK, 4921524J17Rik, A3galt2, Aass, Ahsa1, Ahsa2, Alkbh5, Arid4a, Armh3, Atg12, Azi2, Bbx, BC023829, BC068281, Bpnt1, Calr, Caprin1, Cbr3, Ccar1, Ccdc117, Ccdc126, Ccdc137,
Ccng2, Cct3, Cct4, Cct7, Cdk2ap2, Cdkn1b, Cfap300, Chad, Chd2, Chordc1, Chsy1, Chtf8, Cnpy4, Crcp, Creld2, Cstf3, Cybrd1, Cyp2t4, Cys1, Ddx19a, Derl3, Dgcr8, Dhx40, Dnaja1, Dnaja4,
Dnajb1, Dnajb11, Dnajb4, Dnajc28, Dnajc3, Dnd1, Eid2b, Eif4e3, Eif4ebp2, Enox1, Etnppl, Etv4, Evi2b, Farp2, Fastkd5, Fbxo24, Ficd, Fkbp14, Fkbp4, Fosl1, Fv1, Fxr1, Fxr2, G3bp1, Gabpa,
Galr2, Gfod1, Gm14057, Gm14416, Gm15459, Gm5093, Gpbp1l1, H2ac25, H3c14, Hexim1, Hhipl2, Hnrnpm, Hsd17b1, Hsp90b1, Hspa1a, Hspa1b, Hspa2, Hspa5, Hspa8, Hspb1, Hsph1, Hyou1, Impg2, Insig2, Ints3,
Ints8, Ip6k1, Ipp, Irs2, Jmjd6, Kansl3, Katnip, Kbtbd7, Kctd10, Kctd21, Khdc3, Kirrel2, Kpna4, Lbhd1, Ldah, Lipa, Lrrc26, Manf, Mbd5, Mex3c, Mgme1, Misp, Mkks, Mlec, Mllt1,
Mrps6, Mtfp1, Mtrfr, Nadk2, Narf, Ncoa5, Nfya, Nr4a3, Nus1, Opa3, Orc5, Ormdl1, Ormdl2, Ormdl3, Otud6b, P4ha1, P4hb, Pals1, Papola, Pdia3, Pdia4, Pdia6, Phf23, Phf6, Phka1,
Phospho2, Pip4p2, Plekha3, Plk-ps1, Pnrc1, Ppef2, Ppp1r16b, Ppp2r5d, Prpf18, Prps1l3, Ptcd1, Ptges3, Pum1, Pygo2, R3hcc1l, Rab22a, Rbbp5, Rbl2, Rbm12b1, Rbm12b2, Rbm14, Rbm18, Rfk, Rnf181, Rnf216,
Rnf6, Rngtt, Rpl7l1, Rrn3, Samd4b, Sbk1, Sdf2l1, Wbp4, Slc15a4, Dda1, Slc25a38, Slc25a51, Slc33a1, Slc5a3, Slc8b1, Slco1b2, Smad5, Smim30, Snap29, Snx27, Sox2, Sp110-ps2, Specc1, Spring1, Spry3,
Srsf10, Ssr3, Stambp-ps1, Stip1, Stk4, Tab2, Taco1, Tasor, Tbc1d22a, Tbc1d32, Tbck, Tef, Tex10, Timm29, Tmem106b, Tmem126b, Tmem177, Tmem202, Tmem210, TMEM28, Tmt1a, Tmt1a3, Tollip, Top1, Tor1aip1,
Tra2b, Trappc11, Trappc5, Trim17, Tubd1, Ube2q1, Uck1, Umps, Unc119b, Upf2, Uso1, Usp10, Wdr33, Wdr44, Wdr82, Wdtc1, Xbp1, Ykt6, Zbtb12, Zbtb40, Zfp143, Zfp207, Zfp667, Zfp961, Zglp1
